# CPC006 THP1 6H-tipifarnib-p1-10.0

Organism: Homo sapiens
Source: Enrichr library LINCS L1000 Chem Pert
Set type: genes differentially expressed after treatment with a drug or compound
Resource: https://clue.io/

Up-regulated or higher (44):
ABR, ADH5, ARHGAP26, ASRGL1, ATP11B, ATP6V0A1, BRD3OS, C2CD5, CBFA2T2, CCNB1, CCND2, CDHR1, CHST5, CNTN1, DECR2, FBXO9, FZD7, GRWD1, HUNK, ID4, IGHM, KANSL3, KIR3DL1, LSM14A, MAGI1,
MARS1, MSX1, NOSIP, NPHS1, NPHS2, ODR4, RPA2, RPA3, TAFAZZIN, WASHC3, ZNF10, ZNF783, ZNF787, ZNF79, ZNF821, ZNF91, ZNHIT2, ZNHIT3, ZNHIT6

Down-regulated or lower (29):
- ACSBG1 (acyl-CoA synthetase bubblegum family member 1)
- ADRA1A (adrenoceptor alpha 1A)
- AGL (amylo-alpha-1,6-glucosidase and 4-alpha-glucanotransferase)
- AHNAK (AHNAK nucleoprotein)
- APBB2 (amyloid beta precursor protein binding family B member 2)
- ARHGAP25 (Rho GTPase activating protein 25)
- ARHGAP28 (Rho GTPase activating protein 28)
- ARL2BP (ARF like GTPase 2 binding protein)
- BBS4 (Bardet-Biedl syndrome 4)
- BDH2 (3-hydroxybutyrate dehydrogenase 2)
- BIRC3 (baculoviral IAP repeat containing 3)
- CD86 (CD86 molecule)
- CD8A (CD8 subunit alpha)
- CDK10 (cyclin dependent kinase 10)
- CEP57 (centrosomal protein 57)
- CNPPD1 (cyclin Pas1/PHO80 domain containing 1)
- COPS7B (COP9 signalosome subunit 7B)
- DBH (dopamine beta-hydroxylase)
- ECEL1 (endothelin converting enzyme like 1)
- ELOVL6 (ELOVL fatty acid elongase 6)
- FOXG1 (forkhead box G1)
- FXYD5 (FXYD domain containing ion transport regulator 5)
- GOSR1 (golgi SNAP receptor complex member 1)
- LPGAT1 (lysophosphatidylglycerol acyltransferase 1)
- MAP2K7 (mitogen-activated protein kinase kinase 7)
- PAPPA2 (pappalysin 2)
- PPP2R5D (protein phosphatase 2 regulatory subunit B'delta)
- RAB11FIP2 (RAB11 family interacting protein 2)
- TMCO1 (transmembrane and coiled-coil domains 1)
